# Ralimetinib dimesylate_J82

Organism: Homo sapiens
Source: Harmonizome dataset Tahoe Therapeutics Tahoe 100M Perturbation Atlas
Set type: drug perturbation
Association: gene-drug perturbation associations by differential expression of gene following drug perturbation
Measurement: gene expression by RNA-seq

Ralimetinib dimesylate perturbation in J82 cell line (Tahoe Therapeutics)

Increased expression (100):
- TRIO (trio Rho guanine nucleotide exchange factor)
- ATP13A3 (ATPase 13A3)
- UGCG (UDP-glucose ceramide glucosyltransferase)
- PLOD2 (procollagen-lysine,2-oxoglutarate 5-dioxygenase 2)
- NAMPT (nicotinamide phosphoribosyltransferase)
- FNDC3B (fibronectin type III domain containing 3B)
- DLG1 (discs large MAGUK scaffold protein 1)
- ABCA1 (ATP binding cassette subfamily A member 1)
- B4GALT5 (beta-1,4-galactosyltransferase 5)
- ZNF841 (zinc finger protein 841)
- SLC12A8 (solute carrier family 12 member 8)
- UBA6 (ubiquitin like modifier activating enzyme 6)
- ELL2 (elongation factor for RNA polymerase II 2)
- HIF1A (hypoxia inducible factor 1 subunit alpha)
- NUP153 (nucleoporin 153)
- ZEB2 (zinc finger E-box binding homeobox 2)
- PPME1 (protein phosphatase methylesterase 1)
- ANXA1 (annexin A1)
- PHLDB2 (pleckstrin homology like domain family B member 2)
- NPM1 (nucleophosmin 1)
- NPEPPS (aminopeptidase puromycin sensitive)
- SOD2 (superoxide dismutase 2)
- KLF7 (KLF transcription factor 7)
- MARCHF6 (membrane associated ring-CH-type finger 6)
- RBM39 (RNA binding motif protein 39)
- ZNF292 (zinc finger protein 292)
- TGFB2 (transforming growth factor beta 2)
- ARGLU1 (arginine and glutamate rich 1)
- HMGB2 (high mobility group box 2)
- HSP90B1 (heat shock protein 90 beta family member 1)
- PDS5B (PDS5 cohesin associated factor B)
- YEATS2 (YEATS domain containing 2)
- ETS1 (ETS proto-oncogene 1, transcription factor)
- YWHAZ (tyrosine 3-monooxygenase/tryptophan 5-monooxygenase activation protein zeta)
- HNRNPU (heterogeneous nuclear ribonucleoprotein U)
- AFAP1 (actin filament associated protein 1)
- KMT2E (lysine methyltransferase 2E (inactive))
- ANKRD10 (ankyrin repeat domain 10)
- ZFR (zinc finger RNA binding protein)
- NAP1L1 (nucleosome assembly protein 1 like 1)
- CHD1 (chromodomain helicase DNA binding protein 1)
- ANKRD28 (ankyrin repeat domain 28)
- NUP58 (nucleoporin 58)
- TRPM7 (transient receptor potential cation channel subfamily M member 7)
- DENND4C (DENN domain containing 4C)
- ZFAND3 (zinc finger AN1-type containing 3)
- DIAPH3 (diaphanous related formin 3)
- PRRC2C (proline rich coiled-coil 2C)
- CSE1L (chromosome segregation 1 like)
- NCKAP1 (NCK associated protein 1)
- DENND5A (DENN domain containing 5A)
- PTPN1 (protein tyrosine phosphatase non-receptor type 1)
- STK4 (serine/threonine kinase 4)
- LUC7L3 (LUC7 like 3 pre-mRNA splicing factor)
- SUCO (SUN domain containing ossification factor)
- TNPO1 (transportin 1)
- ATAD2 (ATPase family AAA domain containing 2)
- RLF (RLF zinc finger)
- BASP1 (brain abundant membrane attached signal protein 1)
- AGFG1 (ArfGAP with FG repeats 1)
- SULF1 (sulfatase 1)
- IL1RAP (interleukin 1 receptor accessory protein)
- PDE10A (phosphodiesterase 10A)
- PIAS2 (protein inhibitor of activated STAT 2)
- SET (SET nuclear proto-oncogene)
- OLR1 (oxidized low density lipoprotein receptor 1)
- NOP58 (NOP58 ribonucleoprotein)
- ECT2 (epithelial cell transforming 2)
- PTPRJ (protein tyrosine phosphatase receptor type J)
- OGA (O-GlcNAcase)
- BZW1 (basic leucine zipper and W2 domains 1)
- PLCB4 (phospholipase C beta 4)
- MATR3 (matrin 3)
- OGT (O-linked N-acetylglucosamine (GlcNAc) transferase)
- PRKDC (protein kinase, DNA-activated, catalytic subunit)
- TMEM165 (transmembrane protein 165)
- RAB8B (RAB8B, member RAS oncogene family)
- PRP4K (pre-mRNA processing factor kinase PRP4K)
- GBE1 (1,4-alpha-glucan branching enzyme 1)
- HNRNPH1 (heterogeneous nuclear ribonucleoprotein H1)
- ZMYM2 (zinc finger MYM-type containing 2)
- SUB1 (SUB1 regulator of transcription)
- TPD52 (tumor protein D52)
- SRSF11 (serine and arginine rich splicing factor 11)
- CCDC14 (coiled-coil domain containing 14)
- PIK3C2A (phosphatidylinositol-4-phosphate 3-kinase catalytic subunit type 2 alpha)
- PNISR (PNN interacting serine and arginine rich protein)
- OSMR (oncostatin M receptor)
- AKT3 (AKT serine/threonine kinase 3)
- ASAP1 (ArfGAP with SH3 domain, ankyrin repeat and PH domain 1)
- HSP90AB1 (heat shock protein 90 alpha family class B member 1)
- STAT1 (signal transducer and activator of transcription 1)
- NFAT5 (nuclear factor of activated T cells 5)
- FAR1 (fatty acyl-CoA reductase 1)
- MLF1 (myeloid leukemia factor 1)
- SPTBN1 (spectrin beta, non-erythrocytic 1)
- WWC2 (WW and C2 domain containing 2)
- VPS13A (vacuolar protein sorting 13 homolog A)
- ARFGEF2 (ARF guanine nucleotide exchange factor 2)
- TEX10 (testis expressed 10)

Decreased expression (100):
- GAPDH (glyceraldehyde-3-phosphate dehydrogenase)
- SERPINE1 (serpin family E member 1)
- MT2A (metallothionein 2A)
- IGFBP3 (insulin like growth factor binding protein 3)
- HLA-B (major histocompatibility complex, class I, B)
- POTEF (POTE ankyrin domain family member F)
- FTL (ferritin light chain)
- ASPH (aspartate beta-hydroxylase)
- FN1 (fibronectin 1)
- NALF1 (NALCN channel auxiliary factor 1)
- INTS6 (integrator complex subunit 6)
- EXT1 (exostosin glycosyltransferase 1)
- PABPC1 (poly(A) binding protein cytoplasmic 1)
- ZSWIM6 (zinc finger SWIM-type containing 6)
- ACTG1 (actin gamma 1)
- NDRG1 (N-myc downstream regulated 1)
- MT1X (metallothionein 1X)
- DEK (DEK proto-oncogene)
- TIMP2 (TIMP metallopeptidase inhibitor 2)
- LOC112694756 (uncharaterized LOC112694756)
- CD44 (CD44 molecule (IN blood group))
- SLIT2 (slit guidance ligand 2)
- CLIC4 (CLIC family member 4)
- RAB7A (RAB7A, member RAS oncogene family)
- TLE4 (TLE family member 4, transcriptional corepressor)
- S100A10 (S100 calcium binding protein A10)
- P4HB (prolyl 4-hydroxylase subunit beta)
- SEMA5A (semaphorin 5A)
- AHNAK (AHNAK nucleoprotein)
- MAP1B (microtubule associated protein 1B)
- RPS6 (ribosomal protein S6)
- FTH1 (ferritin heavy chain 1)
- APLP2 (amyloid beta precursor like protein 2)
- VCL (vinculin)
- GNB1 (G protein subunit beta 1)
- CENPF (centromere protein F)
- MYH9 (myosin heavy chain 9)
- MAP4K4 (mitogen-activated protein kinase kinase kinase kinase 4)
- RAD51B (RAD51 paralog B)
- TEAD1 (TEA domain transcription factor 1)
- CCND1 (cyclin D1)
- EGFR (epidermal growth factor receptor)
- EEF2 (eukaryotic translation elongation factor 2)
- IMMP2L (inner mitochondrial membrane peptidase subunit 2)
- TPM1 (tropomyosin 1)
- PODXL (podocalyxin like)
- PTPRG (protein tyrosine phosphatase receptor type G)
- TPM4 (tropomyosin 4)
- KTN1 (kinectin 1)
- PKM (pyruvate kinase M1/2)
- N4BP2L2 (NEDD4 binding protein 2 like 2)
- ADM (adrenomedullin)
- B2M (beta-2-microglobulin)
- RPS13 (ribosomal protein S13)
- UBC (ubiquitin C)
- HNRNPA2B1 (heterogeneous nuclear ribonucleoprotein A2/B1)
- HMGA1 (high mobility group AT-hook 1)
- F3 (coagulation factor III, tissue factor)
- HERC4 (HECT and RLD domain containing E3 ubiquitin protein ligase 4)
- FOSL1 (FOS like 1, AP-1 transcription factor subunit)
- SAMD4A (sterile alpha motif domain containing 4A)
- PPP1R10 (protein phosphatase 1 regulatory subunit 10)
- MAP1LC3B (microtubule associated protein 1 light chain 3 beta)
- MSN (moesin)
- SEPTIN9 (septin 9)
- ADAM32 (ADAM metallopeptidase domain 32)
- TAPBP (TAP binding protein)
- EGR1 (early growth response 1)
- FER (FER tyrosine kinase)
- PCLO (piccolo presynaptic cytomatrix protein)
- C6orf62 (chromosome 6 open reading frame 62)
- MCL1 (MCL1 apoptosis regulator, BCL2 family member)
- ATXN1 (ataxin 1)
- PTPN14 (protein tyrosine phosphatase non-receptor type 14)
- WASF2 (WASP family member 2)
- GALNT18 (polypeptide N-acetylgalactosaminyltransferase 18)
- ATP5F1B (ATP synthase F1 subunit beta)
- TUBB (tubulin beta class I)
- TAOK1 (TAO kinase 1)
- LPP (LIM domain containing preferred translocation partner in lipoma)
- NABP1 (nucleic acid binding protein 1)
- CTNNA1 (catenin alpha 1)
- CALD1 (caldesmon 1)
- THSD4 (thrombospondin type 1 domain containing 4)
- PHACTR1 (phosphatase and actin regulator 1)
- ADNP (activity dependent neuroprotector homeobox)
- TUBB4B (tubulin beta 4B class IVb)
- RHOA (ras homolog family member A)
- ITGB1 (integrin subunit beta 1)
- PFN1 (profilin 1)
- NUCKS1 (nuclear casein kinase and cyclin dependent kinase substrate 1)
- ENO2 (enolase 2)
- SIPA1L3 (signal induced proliferation associated 1 like 3)
- WNT5B (Wnt family member 5B)
- RPL35A (ribosomal protein L35a)
- EIF1 (eukaryotic translation initiation factor 1)
- VPS72 (vacuolar protein sorting 72 homolog)
- RSU1 (Ras suppressor protein 1)
- ITGA2 (integrin subunit alpha 2)
- TMOD3 (tropomodulin 3)
